Set: CA-26-BI29_0.01uM
Species: Homo sapiens
Database: Harmonizome dataset NIBR DRUG-seq U2OS MoA Box Gene Expression Profiles
Description: Dose=0.01uM, Lorglumide, CCK1 (CCKA) Antagonists targeting CCKAR (Novartis, 3960)
Link: https://pubchem.ncbi.nlm.nih.gov/compound/3960
Set type: drug perturbation
Association: gene-drug perturbation associations by differential expression of gene following drug perturbation
Measurement: gene expression by RNA-seq

Increased expression (6):
CCT7, APRT, MRPL37, MORF4L1, NONO, POLR2L

Decreased expression (5):
EMC3, HNRNPD, MRM3, HLA-B, TRAM1
